ZNF585B
Homo sapiens, CM4AI KOLF21J CRISPRi Gene Perturbation Atlas, Harmonizome

Up-regulated genes (216):
ABCA10, ACAN, ACP4, ADAM20, ADAM8, ADGRA1, ADORA3, AGPAT2, AKR1C2, ALX1, AQP1, ARCN1, ASIP, ATOH1, AWAT2, BCL2L15, BRAF, BTG4, C10orf90, C1orf141, C1orf146, C1orf232, CAMP, CAPN15, CAPS,
CARD18, CATSPER3, CBLIF, CCNI2, CDC42BPA, CDH17, CDH9, CEACAM16, CERKL, CFAP74, CH25H, CHRNA1, CHRNG, CIBAR2, CKS2, CLCA1, CMTM2, CNDP1, COL3A1, COX6C, COXFA4L3, CPHXL2, CPO, CRTAM, CSNK2A3,
CST11, CT55, CTAGE9, CXCR5, CYP3A4, DACT1, DCN, DENND1B, DRD2, DYNC1I2, EDN1, EIF2B1, EPCIP, EPX, EVPL, FAM177B, FAM209B, FBXO40, FCMR, FGD4, FNDC8, FRMD6, GATA1, GET4, GOLGA8Q,
GPR183, GPR62, GPX6, GRAPL, GUCY1A2, H2AC1, HAS1, HIGD2B, HLA-B, HLX, HOPX, HS3ST6, HSPB9, HTR3B, IBA57, IQCJ, IRX1, ISOC1, IYD, KCNG4, KCNN4, KLHL31, KLK14, KRT17, LAGE3,
LGALS2, LPIN1, LPO, LRRC1, LRRC25, LRRC46, LTB4R2, LTBP2, MAGEB2, MAS1, MED13, MESP1, MGAT4D, MOS, MROH5, MS4A15, NAA11, NAALADL2, NDRG1, NEURL3, NEXMIF, NKPD1, NLRP8, NPRL3, NWD1,
ONECUT3, OPRK1, OR13H1, OR1L6, OR2F1, OR52N2, OSGIN1, PATE2, PCDHB7, PCED1A, PCGF2, PEAR1, PFN4, PLB1, PLIN4, PNPLA1, PPP1R3A, PRAM1, PRDM6, PROCR, PRR4, PSCA, PSMA2, PTGER2, PTGFR,
PTPRC, PVRIG, PXDC1, PYHIN1, RHOXF2, RMDN3, RNF227, ROPN1L, RPL18A, RPS13, RWDD1, SCIN, SDSL, SEH1L, SEMA3F, SERPINB8, SERPIND1, SHE, SLC10A5, SLC10A6, SLC6A1, SLC75A1, SLX1B, SPATA25, SPATS1,
SPDYE11, SPINK13, SPNS3, SRGAP1, SSH3, SSTR5, STK16, SULT2A1, SVIP, TAGAP, TAS2R19, TBX10, TEX101, TFCP2, TGM4, TIPRL, TLR1, TMDD1, TMEM132E, TNFRSF11A, TNFRSF9, TNFSF13B, TRIM38, TRMT10B, TRPV3,
TXNL1, UBQLNL, UGT1A8, UQCRC2, USP26, VCX3B, VHLL, VWA7, VWC2L, WARS1, WNT10B, WNT4, ZACN, ZBTB43, ZNF132, ZNF716
